Gene list: LJP007 PC3 24H-XMD-885-10
Species: Homo sapiens
Database: Enrichr library LINCS L1000 Chem Pert
Set type: genes differentially expressed after treatment with a drug or compound
Resource: https://clue.io/

Up-regulated or higher (67):
- MIR22HG (MIR22 host gene)
- RPS4Y1 (ribosomal protein S4 Y-linked 1)
- AREG (amphiregulin)
- SOX9 (SRY-box transcription factor 9)
- NR4A2 (nuclear receptor subfamily 4 group A member 2)
- AKIRIN1 (akirin 1)
- CTSB (cathepsin B)
- KRT20 (keratin 20)
- COL4A3 (collagen type IV alpha 3 chain)
- KLF10 (KLF transcription factor 10)
- EFNB2 (ephrin B2)
- ZBTB18 (zinc finger and BTB domain containing 18)
- H2BC12 (H2B clustered histone 12)
- BTG2 (BTG anti-proliferation factor 2)
- LGALS4 (galectin 4)
- VCL (vinculin)
- RGS2 (regulator of G protein signaling 2)
- NR4A1 (nuclear receptor subfamily 4 group A member 1)
- QPCT (glutaminyl-peptide cyclotransferase)
- H2BC21 (H2B clustered histone 21)
- PLS1 (plastin 1)
- BTG1 (BTG anti-proliferation factor 1)
- CCDC85B (coiled-coil domain containing 85B)
- MAN2A1 (mannosidase alpha class 2A member 1)
- H1-2 (H1.2 linker histone, cluster member)
- LYPLA1 (lysophospholipase 1)
- MMP1 (matrix metallopeptidase 1)
- AOC1 (amine oxidase copper containing 1)
- SLC12A2 (solute carrier family 12 member 2)
- NTS (neurotensin)
- FZD7 (frizzled class receptor 7)
- PCDH17 (protocadherin 17)
- ATP1B1 (ATPase Na+/K+ transporting subunit beta 1)
- STAT3 (signal transducer and activator of transcription 3)
- SH3BGR (SH3 domain binding glutamate rich protein)
- NEBL (nebulette)
- AGR2 (anterior gradient 2, protein disulphide isomerase family member)
- DUSP6 (dual specificity phosphatase 6)
- NR4A3 (nuclear receptor subfamily 4 group A member 3)
- EGR3 (early growth response 3)
- DUOX2 (dual oxidase 2)
- SELENOP (selenoprotein P)
- H2AC6 (H2A clustered histone 6)
- TUBB2A (tubulin beta 2A class IIa)
- PTPRD (protein tyrosine phosphatase receptor type D)
- IFI27 (interferon alpha inducible protein 27)
- GSTP1 (glutathione S-transferase pi 1)
- TENT5A (terminal nucleotidyltransferase 5A)
- CCN2 (cellular communication network factor 2)
- IRF7 (interferon regulatory factor 7)
- NPY1R (neuropeptide Y receptor Y1)
- DUSP5 (dual specificity phosphatase 5)
- HOMER1 (homer scaffold protein 1)
- PNKP (polynucleotide kinase 3'-phosphatase)
- G6PD (glucose-6-phosphate dehydrogenase)
- RSRP1 (arginine and serine rich protein 1)
- LRPAP1 (LDL receptor related protein associated protein 1)
- PCDH9 (protocadherin 9)
- DACH1 (dachshund family transcription factor 1)
- ZNF331 (zinc finger protein 331)
- FAM50A (family with sequence similarity 50 member A)
- AKR1C3 (aldo-keto reductase family 1 member C3)
- HBB (hemoglobin subunit beta)
- PRPF4 (pre-mRNA splicing tri-snRNP complex factor PRPF4)
- TSPAN13 (tetraspanin 13)
- TPM2 (tropomyosin 2)
- TOX3 (TOX high mobility group box family member 3)

Down-regulated or lower (39):
CACYBP, CCL19, CCNA2, CCND2, CDH3, CNN3, CRABP2, CXCL9, HOPX, HSPB1, IFI16, IGFBP3, IL1B, KLK8, KRT17, LOX, LOXL1, MAP4K4, MAPK13, MCM2, MCM3, MFAP2, MUC16, NET1, NUP62,
NUPR1, PAICS, PDLIM1, POLE2, PPIC, PSMB8, RAD51AP1, RFTN1, S100A2, S100A8, TACSTD2, UBE2C, ZHX2, ZIC1
